Organism: Homo sapiens
Source: Enrichr library LINCS L1000 Chem Pert
Set type: genes differentially expressed after treatment with a drug or compound
Resource: https://clue.io/

Up-regulated or higher (87):
ABCE1, ACSF2, ADAMTS8, AGER, AKAP13, ALG6, ARID4B, ATP6V0A1, BAZ2A, BCKDHB, BEX4, CALHM2, CASQ2, CBLL1, CCNB1, CD40, CDC14A, CDK10, CLCNKB, CNOT3, CNOT8, CTBP2, CYP1A2, DCAF11, DECR2,
DIPK2B, DPYSL4, ERG, FZD9, GABRP, GULP1, HBS1L, HNRNPA3, HTR3A, IER3, IER3IP1, IFI44L, IFNGR1, IFNW1, IL22RA1, IL6ST, ITPR1, KAT8, KAZN, KCNMA1, KIF22, KRT84, LAIR2, LAMP2, LASP1,
LEPR, LLPH, MAP2K2, MAP3K7, MEIS3P1, MGRN1, MRPL24, MSX1, MT1G, MTMR1, MTMR7, MYC, NBR1, NCAM1, NCR3, NFKBIB, NPAS1, NR4A3, NRSN2, NRTN, OR1D2, PATZ1, PIH1D1, PPFIBP2, PRKCI,
RAB3GAP2, SEC63, SHTN1, SPAG1, TCF12, TGM2, TMPRSS3, TRIM44, XIST, ZNF329, ZNF355P, ZNF407

Down-regulated or lower (88):
- EML3 (EMAP like 3)
- IKBKE (inhibitor of nuclear factor kappa B kinase subunit epsilon)
- HDAC6 (histone deacetylase 6)
- CARMIL1 (capping protein regulator and myosin 1 linker 1)
- APMAP (adipocyte plasma membrane associated protein)
- QTMAN (queuosine-tRNA mannosyltransferase)
- ACSBG1 (acyl-CoA synthetase bubblegum family member 1)
- JADE2 (jade family PHD finger 2)
- CDV3 (CDV3 homolog)
- RECK (reversion inducing cysteine rich protein with kazal motifs)
- FOXA2 (forkhead box A2)
- ENPP1 (ectonucleotide pyrophosphatase/phosphodiesterase 1)
- NALF2 (NALCN channel auxiliary factor 2)
- FEZ2 (fasciculation and elongation protein zeta 2)
- CAPRIN2 (caprin family member 2)
- CA14 (carbonic anhydrase 14)
- TCERG1 (transcription elongation regulator 1)
- FCER1G (Fc epsilon receptor Ig)
- ABCF1 (ATP binding cassette subfamily F member 1)
- DERA (deoxyribose-phosphate aldolase)
- JMJD6 (jumonji domain containing 6, arginine demethylase and lysine hydroxylase)
- EIF1B (eukaryotic translation initiation factor 1B)
- BTG1 (BTG anti-proliferation factor 1)
- STAT5B (signal transducer and activator of transcription 5B)
- HCG4B (HLA complex group 4B)
- CIAO3 (cytosolic iron-sulfur assembly component 3)
- CENPC (centromere protein C)
- NOP14-AS1 (NOP14 antisense RNA 1)
- HS3ST1 (heparan sulfate-glucosamine 3-sulfotransferase 1)
- BTC (betacellulin)
- CBL (Cbl proto-oncogene)
- CIB2 (calcium and integrin binding family member 2)
- ADH5 (alcohol dehydrogenase 5 (class III), chi polypeptide)
- CST1 (cystatin SN)
- MMP1 (matrix metallopeptidase 1)
- SESN1 (sestrin 1)
- FOXG1 (forkhead box G1)
- EED (embryonic ectoderm development)
- DCLK2 (doublecortin like kinase 2)
- LPGAT1 (lysophosphatidylglycerol acyltransferase 1)
- CAPN9 (calpain 9)
- CBFB (core-binding factor subunit beta)
- AGL (amylo-alpha-1,6-glucosidase and 4-alpha-glucanotransferase)
- CA4 (carbonic anhydrase 4)
- CD33 (CD33 molecule)
- KIF14 (kinesin family member 14)
- SLC1A4 (solute carrier family 1 member 4)
- PSMD2 (proteasome 26S subunit ubiquitin receptor, non-ATPase 2)
- ABHD6 (abhydrolase domain containing 6, acylglycerol lipase)
- FOXF1 (forkhead box F1)
- HEG1 (heart development protein with EGF like domains 1)
- CALU (calumenin)
- AMACR (alpha-methylacyl-CoA racemase)
- FLOT1 (flotillin 1)
- AP1M2 (adaptor related protein complex 1 subunit mu 2)
- CCND3 (cyclin D3)
- EPB41L1 (erythrocyte membrane protein band 4.1 like 1)
- DNAJC2 (DnaJ heat shock protein family (Hsp40) member C2)
- DAXX (death domain associated protein)
- GRB10 (growth factor receptor bound protein 10)
- ESS2 (ess-2 spliceosome associated protein)
- ATP6V1C1 (ATPase H+ transporting V1 subunit C1)
- FKBP4 (FKBP prolyl isomerase 4)
- EIF4A1 (eukaryotic translation initiation factor 4A1)
- ATP13A3 (ATPase 13A3)
- HRH3 (histamine receptor H3)
- ATP2C1 (ATPase secretory pathway Ca2+ transporting 1)
- ZNF586 (zinc finger protein 586)
- AMPD3 (adenosine monophosphate deaminase 3)
- CTNND1 (catenin delta 1)
- CLCA2 (chloride channel accessory 2)
- SH3BP5 (SH3 domain binding protein 5)
- CCDC40 (coiled-coil domain 40 molecular ruler complex subunit)
- AQP1 (aquaporin 1 (Colton blood group))
- KLHL21 (kelch like family member 21)
- HFE (homeostatic iron regulator)
- BHLHE40 (basic helix-loop-helix family member e40)
- MELK (maternal embryonic leucine zipper kinase)
- DNTTIP2 (deoxynucleotidyltransferase terminal interacting protein 2)
- HDC (histidine decarboxylase)
- CD59 (CD59 molecule (CD59 blood group))
- HHEX (hematopoietically expressed homeobox)
- ITGB3BP (integrin subunit beta 3 binding protein)
- CLDN5 (claudin 5)
- EGFR (epidermal growth factor receptor)
- NCBP3 (nuclear cap binding subunit 3)
- AMDHD2 (amidohydrolase domain containing 2)
- MYDGF (myeloid derived growth factor)

Set: CPC017 A375 6H-er 27319 maleate-10.0
